Genes Down-Regulated In Chat-expressing Interneurons Of R6/2 Vs WT PMID32681824
Mus musculus, Enrichr library HDSigDB Mouse 2021

Study: PMID:32681824
Set type: gene signatures collected for Huntington's disease research
Resource: https://www.hdinhd.org/

Genes (568):
Slit3 Pdlim7 Cpsf6 Ncs1 Med13l Gnao1 Gdnf Pnpt1 Dnmt3a Gpt2 Pstk Tango2 Rnf150 Kdm6b Slc2a13 Bbs7 Tmem132b B3gnt2 Kcmf1 Gng3 Rasa3 Vwa5b2 Ammecr1 Mageb18 Dctn2
Sertad2 Cacnb3 Pop5 Erlin1 Galnt10 Lrrc3b Hnrnpu Dab1 Acly Mecr Amer2 Sulf2 Ttc1 Akt3 Sez6 Mllt10 Chn2 Syn3 Cdh8 Vamp4 Speg Rundc3b Ankrd6 Pdhb Bdh1
Abtb2 Vps13a Adap1 Zmiz1 Amn1 Ptprs Tshr Srgap2 Apex2 Ptprt Nudt5 Spag5 Arhgef10l Grk5 Lrrc75a Wscd2 Rbm25 Ttc14 Tacr1 Ache Actn1 Fam171a1 Prkca Jakmip1 Smarcd3
Ldlr Cpne4 Lrrc1 Popdc1 Luc7l2 Cacna2d3 Gria3 Luzp2 Plxna2 Pcbp3 Mef2a Lysmd4 Ctnna1 Peli1 Tmem65 Ccdc85a Nek1 Iqsec3 Timp2 Rtn4 Lrrtm1 Osbpl6 Nptn Ddhd2 Abr
Ncald Thra Pard6g Syt1 Coro2a Wdr26 Rbfox3 Ptk2 Isl1 Katnip Mlf2 Tatdn1 Carmil1 Gnaz Zfand3 Phc2 Sv2c Tulp3 Inpp5k Izumo4 Tmtc1 Pigk Cpne5 Ptprm Clip1
Bace1 Iqsec1 Gmpr Ptprf Mdk Chat Cr1l Cadps2 Ptpn11 Map6 Hmox2 Hs3st4 Rasd2 Pitpnm2 Prrc2b Sh3d19 Ptprz1 Rgs7 Fgfr1 Tnpo1 Atp2c1 Slc22a14 Dpf3 Csmd2 Pag1
Thoc7 Fcho2 Mtus2 Zkscan1 Tbl1xr1 Rasgef1b Slc12a5 Sycp2 Dlg2 Tbc1d9b Rcan2 Brwd1 Huwe1 Lrtm1 Ivns1abp Nrxn3 Tacr3 Pbx3 Eml1 Trafd1 Whamm Evl Atxn1 Trmt1l Caprin1
Ndrg3 Srgap3 Cxxc5 Mta3 Nfasc Homer2 Slc25a27 Arpp21 Pde3a Sap130 Snap91 Celf4 Raph1 Homer1 Trpc3 Tmem117 Oprd1 Poc5 Atf7ip Rgs7bp Phf20l1 Cacna1d Ralgps1 Mccc2 Ogfrl1
Leng8 Lin52 Gsg1l Zfhx3 Rnf157 Dtnb Rims1 Tenm4 Casc3 Tecpr2 Faim2 Nrep Mdga1 Elovl5 Fam184a Matn2 Ptpdc1 Mapk8 Pianp Ctnna2 Rgs11 Ubr2 Ntmt1 Eml2 Rgs12
Csde1 Basp1 Galnt16 Dnm3 Mthfs Nub1 Pik3ip1 Tmem132e Rbms3 Ldlrad3 Ralgps2 Nav1 Rbm39 Phlpp2 Micu3 Srebf2 Chpt1 Dock10 Riok2 Nup93 Brinp2 Nfat5 Kansl3 Ddah1 Zfyve28
Ankfy1 Nebl Trpc6 Pitpna Coro1c Srcin1 Jak1 Sntg2 Msi2 Brinp1 Pla2g3 Ldlrad4 Sh3bgrl2 Tspan13 Drd2 Hivep3 Fhit Megf10 Sf3b1 Kctd6 Igf2bp3 Clstn2 Agap1 Uxs1 Atp1a1
Psmd4 Mme Nxn Gm773 Nf2 Rab3b Shisa4 Socs6 Tspan5 Magi3 Plxna4 Mapk8ip1 Arhgap20 Dab2ip Gon4l Gpr158 Ppp3cb Mef2d Cdkl5 Slk Mapkbp1 Fdft1 St6gal2 Ntn1 Slc50a1
Ebf4 Trim37 Sav1 Sdk1 Pcsk2 Nek11 Lrp1b Ptchd4 Mapk4 Foxn3 Atp1b3 Slc25a1 Mrps9 Tex2 Drg1 Sestd1 Gclm Utp14a Cntnap3 Hmgcs1 Ccdc136 Hivep2 Nin Prima1 Arx
Slc6a6 Dgkb Sntb1 Clip4 Tnfrsf21 Fbxo11 Ptms Ajap1 Xpo1 Gnb5 Napg Scrn1 Galnt18 Map1a Rimbp2 Hspa14 Tshz2 Zmynd8 Nmnat2 Tanc1 Sntg1 Nr1d2 Thap3 Fubp3 Epha5
Lrrc7 Sf3b3 Timp3 Srsf1 Plpp4 Cdk14 Cadm1 Setd7 Mctp1 Upp2 Glce Nedd4l Nrgn Cplx2 Mrpl3 Bcar3 Chd4 Syt7 Zhx3 Smarcc1 Cxcl14 Runx1t1 Flot1 Acaca Fgfr2
Pde4b Olfm2 Atg10 Dnajb4 Mpc1 Rgs6 Ist1 Inpp5a Itgbl1 Gpr45 Tmem191 Glg1 Myt1l Cacna2d2 Maml2 St6galnac3 Larp1b Rps6ka5 Rsf1 Gan Dnajc6 Mmp16 Reep1 Pdpr Ercc6
Gpcpd1 Tmem175 Khdrbs1 Cdyl2 Camta1 Ssbp4 Gps2 Socs2 Rbm26 Phf24 Sez6l Srrm4 Gpr83 Penk Pgap1 Pde1a Lrp8 Lyn Kcnt2 Slit1 Kcnj12 Man1c1 Thsd4 Sptbn4 Lgals8
Dmxl2 Gprin3 Grin2b Atp8a2 Nrg4 Myrip Vstm2l Nyap2 Caln1 Cabp1 Hmgcll1 Dscam Atp13a3 Nos1ap Mcf2l Chd3 Galntl6 Ncoa2 Gxylt1 Pfkp Mtcl1 Ctif Adamts17 Serpine2 Efr3b
Erc2 Cdkal1 Ckb Sh3gl2 Pdzrn4 Sh3glb2 Astn2 Tshz3 Inpp4b Aste1 Bsn Atp6v0b Ggt7 Blzf1 Srsf2 Zfyve9 Ggnbp2 Qtman Tspan7 Pde9a Rsrp1 Adcy2 Hmgn3 Morn1 Ncam1
Nrcam Dnajc10 Radil Psmc6 Tmem178b Mttp Cadm2 Kcnq3 Mycbp2 Lrrc8c Psen1 Smad7 Ankrd24 Fbxo25 Cadm3 Zmat4 Fez1 Trim28 Ncoa1 Slc7a14 Cdh13 Gabrb1 Fam13a Flnb Epo
Crtc3 Sphkap Pmepa1 Krt222 Las1l Pcmtd1 Snrpn Ggact Naaladl2 Spag9 Specc1l Rph3a Tmem131l Chd8 Gng2 Tmem169 Herc3 Rnf38 Plekha6 Pogz Tecr Amph Nrbp2 Mical2 Mgat5b
Asic2 Map1b Elavl2 Tef Dnajb6 Ppp4r4 Adamts10 Limk2 Klhl29 Ganc Stard9 Arpp19 Tmem131 Gle1 Msmo1 Prkcb Ctnnbl1 Dlgap3 Ankrd44 Hmgcr Orc2 Kif21a Plcb4 Robo2 Pcp4
Nol4l Mgat5 Polr3h Asic1 Slc6a15 Sptb Hectd2 Smurf2 Fryl Oprm1 Pnpla3 Ptn Kdm1a Bdp1 Arnt Rbm33 Ppp4r1 Ppp3ca
